CPC010 PC3 24H-BRD-K78385490-10.0
Homo sapiens, Enrichr library LINCS L1000 Chem Pert

Set type: genes differentially expressed after treatment with a drug or compound
Resource: https://clue.io/

Up-regulated or higher (59):
LAP3, ADAMTS8, CEP76, CPD, ALDH3A2, CHRD, CFH, BBX, WASHC3, PRKAG2, RFX1, SGF29, FOXF1, ARHGAP22, STIMATE, CCR9, IKZF1, BEX4, AP2S1, GPC4, NEU2, GRK6, NUBP2, LONP2, PLXDC1,
SLC29A1, HNRNPAB, PIGF, KIF5C, NOTCH1, ACTL7A, ITCH, ASMTL, ZC3H7B, JPT2, DDX28, C2CD5, LHFPL6, CACNG4, PLP1, ADAM11, AKR1B1, APEH, ADCYAP1, CYP2R1, PLCE1, KCNJ12, ALDH1L1, ATP5F1D, TANC2,
CACNG5, CEP72, PLSCR2, NOX4, C5, WSB1, L1CAM, CTTN, ARHGAP19

Down-regulated or lower (56):
- KDSR (3-ketodihydrosphingosine reductase)
- GPATCH3 (G-patch domain containing 3)
- KNG1 (kininogen 1)
- CASP3 (caspase 3)
- TFDP1 (transcription factor Dp-1)
- ACOT13 (acyl-CoA thioesterase 13)
- ARHGEF40 (Rho guanine nucleotide exchange factor 40)
- CD47 (CD47 molecule)
- GFI1B (growth factor independent 1B transcriptional repressor)
- AMH (anti-Mullerian hormone)
- CRISP3 (cysteine rich secretory protein 3)
- CCL22 (C-C motif chemokine ligand 22)
- TPD52L2 (TPD52 like 2)
- UBE2L6 (ubiquitin conjugating enzyme E2 L6)
- BABAM2 (BRISC and BRCA1 A complex member 2)
- AURKA (aurora kinase A)
- ZDHHC6 (zDHHC palmitoyltransferase 6)
- ANXA5 (annexin A5)
- BLVRA (biliverdin reductase A)
- BECN1 (beclin 1)
- PSME2 (proteasome activator subunit 2)
- DEGS1 (delta 4-desaturase, sphingolipid 1)
- AKAP9 (A-kinase anchoring protein 9)
- CD86 (CD86 molecule)
- CDKL5 (cyclin dependent kinase like 5)
- DDX19A (DEAD-box helicase 19A)
- TRPV6 (transient receptor potential cation channel subfamily V member 6)
- ARMC8 (armadillo repeat containing 8)
- GTPBP4 (GTP binding protein 4)
- APAF1 (apoptotic peptidase activating factor 1)
- GRM8 (glutamate metabotropic receptor 8)
- ATP5MJ (ATP synthase membrane subunit j)
- LSR (lipolysis stimulated lipoprotein receptor)
- CEBPB (CCAAT enhancer binding protein beta)
- GK (glycerol kinase)
- GGNBP2 (gametogenetin binding protein 2)
- CD84 (CD84 molecule)
- NUP133 (nucleoporin 133)
- APPBP2 (amyloid beta precursor protein binding protein 2)
- STAT5B (signal transducer and activator of transcription 5B)
- PRKACA (protein kinase cAMP-activated catalytic subunit alpha)
- C2CD2 (C2 calcium dependent domain containing 2)
- NCK2 (NCK adaptor protein 2)
- CALM3 (calmodulin 3)
- FHL1 (four and a half LIM domains 1)
- TIMM17B (translocase of inner mitochondrial membrane 17B)
- BTN3A1 (butyrophilin subfamily 3 member A1)
- ANO3 (anoctamin 3)
- CENPA (centromere protein A)
- ADAM5 (ADAM metallopeptidase domain 5 (pseudogene))
- DBN1 (drebrin 1)
- EIF4G1 (eukaryotic translation initiation factor 4 gamma 1)
- HROB (homologous recombination factor with OB-fold)
- ASB1 (ankyrin repeat and SOCS box containing 1)
- OXCT1 (3-oxoacid CoA-transferase 1)
- HMBS (hydroxymethylbilane synthase)
